Gene set: LJP008 PC3 24H-RG-108-0.04
Species: Homo sapiens
Database: Enrichr library LINCS L1000 Chem Pert
Set type: genes differentially expressed after treatment with a drug or compound
Resource: https://clue.io/

Up-regulated or higher (44):
TARBP1, THBS2, CCND2, NNMT, BASP1, GAS1, TFAP2A, SERPINB6, AGTR1, PAN2, NFKBIE, GSE1, TJP2, CCN1, COG7, SORBS1, APOD, ACTG2, SNCA, NRCAM, NID1, NELL2, GPATCH8, LRBA, CSTA,
ID4, PROM1, PPL, ZNF185, ROBO1, LAMA5, CORO1A, ANXA6, ARHGEF40, KRT17, COL1A1, NR2F2, CSAD, PECAM1, CD200, ARHGAP29, ZBTB20, NID2, ZNF83

Down-regulated or lower (24):
- BACE2 (beta-secretase 2)
- CCL20 (C-C motif chemokine ligand 20)
- LAPTM4B (lysosomal protein transmembrane 4 beta)
- FABP1 (fatty acid binding protein 1)
- IL7R (interleukin 7 receptor)
- DDX3Y (DEAD-box helicase 3 Y-linked)
- MALL (mal, T cell differentiation protein like)
- EIF1AY (eukaryotic translation initiation factor 1A Y-linked)
- WSB1 (WD repeat and SOCS box containing 1)
- TCL1A (TCL1 family AKT coactivator A)
- QDPR (quinoid dihydropteridine reductase)
- OLFM4 (olfactomedin 4)
- LRRFIP1 (LRR binding FLII interacting protein 1)
- COL1A2 (collagen type I alpha 2 chain)
- EREG (epiregulin)
- CKS2 (CDC28 protein kinase regulatory subunit 2)
- HSPD1 (heat shock protein family D (Hsp60) member 1)
- SRP72 (signal recognition particle 72)
- S100A6 (S100 calcium binding protein A6)
- MBNL2 (muscleblind like splicing regulator 2)
- SFTPB (surfactant protein B)
- RPS4Y1 (ribosomal protein S4 Y-linked 1)
- OAT (ornithine aminotransferase)
- JCHAIN (joining chain of multimeric IgA and IgM)
